Gene list: MTAP
Organism: Homo sapiens
Source: Harmonizome dataset CM4AI KOLF21J CRISPRi Gene Perturbation Atlas
Set type: gene perturbation
Association: gene-gene perturbation associations by differential expression of gene A following perturbation of gene B
Measurement: gene expression by RNA-seq
methylthioadenosine phosphorylase. This gene encodes an enzyme that plays a major role in polyamine metabolism and is important for the salvage of both adenine and methionine. The encoded enzyme is deficient in many cancers because this gene and the tumor suppressor p16 gene are co-deleted. Multiple alternatively spliced transcript variants have been described for this gene, but their full-length natures remain unknown. [provided by RefSeq, Jul 2008] (NCBI Entrez Gene Database, 4507)

Increased expression (228):
ADAM21 LY6K PTGDR PIGZ GUCY2D GMNC ERICH6 CD200R1 LAMP3 FAM186A FZD1 FSHR TMIGD1 SEZ6L CFP ZNF404 MUC6 TPH1 GREP1 PLIN4 PRSS22 RAMACL BIRC3 TAL2 CXCL2
TCAF2 MRPL53 SERPINE1 GPR21 GABRA6 C6orf58 CSMD3 KCNJ1 CCNB3 RCSD1 PTH2 HAS1 LBX2 SPX CSNK2A2 ASCL1 MPP2 ERAP2 PFKFB1 NFE2 TMEM52B SP6 ATOH7 GPI PCDH8
RPS6KA2 SLC28A2 KCNE4 PSCA CRH LMLN DCST1 WNT3A DEFB109B BCO2 C15orf62 GATA1 GATA2 MS4A5 CDC42BPA CNTN6 GDF9 ZAR1L C1QTNF9B OR2T8 MDFIC2 AKAIN1 TMEM225B RTL9 CCDC198
PLAAT4 PIP4P2 YIPF7 CAPN9 FRK CNTFR CCR8 LBHD1 LRTM3 SRL CFHR4 SIX3 UPK3B SLC6A7 AKAP14 SLC35G5 FOXD1 PCDHA8 PRR18 KCNT1 C1QL3 SCRT2 FCGR2A OR8D4 TNFRSF18
ITK CDX2 TNNI2 KISS1 GPR68 CTSV FAM50A HSD17B13 GRIN1 SLC6A20 UBXN10 TCAP TSNAXIP1 SLC7A9 FLRT3 PCDHGB4 GP1BA STAB1 LRRC32 CLEC7A LGALS12 VAV1 NDE1 VWA3A APBB1IP
PPP1R14C TTC9B GRIN3B EMILIN1 CDRT15L2 FBXL20 MAB21L2 C11orf16 PRPH SVOP LRRC15 WFDC9 PTPN22 MORN5 FAM222A HCAR1 FOSB PRSS55 PHACTR2 LRRC38 TMPRSS13 TEX35 OR10G3 AMDHD1 SPDYE2B
CFB POU5F2 CFH PGM5 TAS2R46 MMP12 ART1 MEIOB ITGA8 POPDC2 CIB4 DMRTC2 ZNF385B ABHD1 PPCS MAEL KLHDC1 MST1 GPRC6A GBX2 ZNF534 OR52N2 GRAPL RIIAD1 NLRP3
NAT16 GOLGA8N ACSS1 ACKR3 GABARAPL2 SYNCRIP COQ6 TNNC2 IL15RA C1orf216 VHL IFIT1 H2BC12 SERTAD4 NR4A2 CTR9 LACTB2 SGMS2 ACD DENND4A SKP2 PIGP YJU2B NCAPD3 SLC52A3
PRPF19 TNK1 PDHX FSCN1 HMGCR ADORA2B EBP SLU7 PCDH7 N4BP1 DNAJC13 PDGFD YY1AP1 PCOLCE BCAR3 FAM222B KLHL14 MATN2 CLOCK PZP SYTL2 SNRPB DVL2 CCDC86 ZMAT1
ANOS1 BACH2 BACH1

Decreased expression (105):
MTAP SPMIP4 RAD51D GLB1 USP21 CNTN2 ZNF74 ZNF223 TENT5C PFDN1 TRPM4 RAB31 GPATCH8 LZTS1 PTPRS GABRA2 SGSH ADAM33 ZBTB47 COL16A1 VDR RUSC2 ARHGDIB PRICKLE4 FGF9
IRF4 ZC3H11A LRRC66 CRLF2 HCRTR1 PANO1 CLVS2 NDRG3 ATP13A4 NTRK1 C19orf12 ZNF597 CPED1 SPDYE5 AGBL1 FMO1 CPLANE2 H4C14 REELD1 FERMT3 ADGRD2 EFCAB12 NOTCH4 AGA-DT PDXK
BHMT PROZ IL21R CLRN1 TOMM40L NUTM2G NPIPB9 BOLL SEMA3G FOXK2 NCR3LG1 RAD21L1 PLA2G6 COCH FRYL HCFC2 VPS35 TIMCC BAIAP2 CA12 TMBIM4 AGAP9 CXADR MPZL3 UAP1L1
ZHX1 TMEM130 RNF32 RPS6KB1 STK40 NAGA RFNG PSPC1 BCKDHB F8 PTGR2 DENND4B P2RY14 PTGR3 PLAGL1 ARMC5 C4orf33 SSPN CELF5 CYB5D2 TSLIG3C CABLES1 TRMO CNN3 LIF
RCHY1 ZBTB25 ALG2 CHD2 TMEM8B
